Set: CPC001 PC3 24H-caffeic acid phenethyl ester-10.0
Species: Homo sapiens
Database: Enrichr library LINCS L1000 Chem Pert
Set type: genes differentially expressed after treatment with a drug or compound
Resource: https://clue.io/

Up-regulated or higher (50):
PTK2B ATG9A ALDOB APOOL CCDC25 APC2 PPP1R14B DSP PNMA2 EIF3M CPD QTGAL TCP11L1 SMC1A TIMCC CNTN1 AP3S2 TAFAZZIN CAPRIN1 FAM135A ASIC2 ARHGEF6 GRN ASPN DICER1
PAX4 COL1A1 CLCNKB CREB3L1 NKAPD1 CACYBP PHKB C5 CEP76 ADH5 ARAP2 MMP1 RELB EML3 AP3D1 CHD3 ELK4 APEH PPCDC EPN2 AASS HLTF RFX5 ABR FOXC2

Down-regulated or lower (10):
AKR1C1, ARHGAP33, ATF1, C2orf72, HNRNPH3, ID4, ITCH, NRP1, PRKCI, YRDC
